SUPV3L1
Homo sapiens, CM4AI KOLF21J CRISPRi Gene Perturbation Atlas, Harmonizome

Up-regulated genes (263):
KLHL10 SUMO4 CATSPERT NAE1 ISL1 PLPP4 SEPTIN3 H3C3 C18orf63 IRGM FYB1 SMIM38 TTLL12 RPS15A SLAMF1 SH2D6 NR4A3 GTPBP8 IRF8 DIPK2B THOC2 WNT9B DYNLRB2 WTIP PLCB2
RNF126 IL6 AKT3 HAPLN2 CARS1 DEPP1 GFAP CORO1C RAB15 MUC1 CCDC9B TIPIN FAM216B TDRD3 ATP5F1D UGT1A8 SPAG7 VAPA GPRC5D TACR2 CTSS SSC5D RPS6 SLC6A8 TMEM151A
TTLL2 RBM48 GRP BTG4 NDUFA13 CXCR4 FAM90A1 OAS3 HTR3E GRAPL EPCIP DPM3 SLC25A45 MAB21L1 CLRN2 MGARP MMP3 SLC38A8 PLPP6 NUTM2B NTMT1 TF TUBB8 PNLIPRP2 SMLR1
PGC GPR85 DPY30 CTRC SLC8A3 HDHD5 EPO FOSL2 SYNDIG1L PCDHGA3 NPIPB8 DNAAF1 ZNF334 F7 ULBP3 DQX1 MCUR1 SPINK4 CENPT TMPRSS6 MAL2 DDT NOG ZNF765 LTB4R2
PTPRQ SPATA46 SYDE2 VN1R1 SH3TC2 SLC22A11 WFDC8 MYO9A CSNK2A3 PRKG1 NCBP2AS2 MMP19 SFI1 ZPLD1 TMEM161A RPS24 RFTN2 RHEX SLC23A3 TMEM191B GOLGA6L4 SUSD6 ONECUT3 LRRC38 MT1G
EVA1C COX7B2 EFCAB3 RPLP0 MS4A4A MAGEB17 XPA NPFF HGD LPP CALHM1 RPS14 C3orf22 CHURC1 SMAD5 FBLN7 FOXL2 TRHR FBXL6 CCR6 CD27 THOC1 CLEC7A DDTL AZGP1
MAB21L3 ARMCX2 C5orf47 CCNI2 CD36 TYR CLTRN ACOT12 SLC22A16 RPS7 PDLIM2 KCNAB1 GOLGA8N TRIM69 KRT86 APOB FAM86B2 DDIT3 ANKFN1 PRB2 DCDC2B SLCO3A1 PRSS50 PLCG2 OVCH2
CSMD2 SCRT2 MAS1 FXYD3 RBFOX1 ADAMTSL2 TFAP2D STK32A GOLGA6B RPL10 CHRDL2 IL17B PHKB RTP1 PMP22 KPNA7 KLF2 GYPB GARIN1A IFIT1B SYT14 CIMAP1D AMMECR1 IQCN SRSF6
APOBEC3H FTL RNF148 TEKT5 ST18 CD84 CLEC2A SPAG6 FGD2 SHD LUZP2 THOC7 SIX6 ENTPD5 CCDC38 RPS2 NGB S100Z ADAM29 SP140 LY6S CYGB FNDC1 BCL9L RAB6C
PDCL2 CASKIN2 MT2A SFN PHLDB3 RPL17 RTL9 CRTAP DHRS12 GDF9 NCF1 C1orf115 TTC39C LPAR2 RPL32 ITK C1orf146 MUCL3 ATP2A3 PTCHD1 TIPE2 CEP78 SPMIP8 MFAP3L LAIR1
AXDND1 PFDN2 AP1G2 AP2B1 EEF1A1 PCDHB11 NPPB EGFL7 VLDLR HTR4 MEF2C SERTM2 ALX3
